Gene list: CPC005 HA1E 6H-gr 103691-10.0
Species: Homo sapiens
Database: Enrichr library LINCS L1000 Chem Pert
Set type: genes differentially expressed after treatment with a drug or compound
Resource: https://clue.io/

Up-regulated or higher (91):
ACAA2 ADRA1A AGO2 AGRN AHNAK AK2 AKAP13 AQP1 ARHGAP33 ARIH1 ARIH2 ARTN ASGR2 ASIC1 ASIP ASL ATF7IP2 ATP6V0E1 ATRX AURKA BCAR3 BCKDHB C1QL1 CACYBP CBLL1
CCND2 CDC14A CDC14B CDH3 CENPN CFAP298 CSNK1A1 CXCL13 DCAF11 DECR2 DHX9 DIMT1 DMAC2 EDEM2 ENPP1 EPB41L3 EPS8 EPS8L1 ESR1 FASTKD5 FBXO7 FOXG1 FRMPD1 GAPDH GMFB
GNA15 GTF2H2B HBB HCG4 HDGFL3 HEMK1 HIGD2A HSPH1 ICAM1 ICOS IDH3B IL16 INVS IPO9 ITGB3 KCNK5 KHSRP KIF1B KRT4 LTBP4 NAXD NOTCH1 NOVA2 NPBWR2 NPDC1
NR2F6 PATJ PLPP3 PMAIP1 PMP22 PMPCA PNLIPRP2 POU3F1 PRY RASGRP2 RNF167 SEC22B ST3GAL6 STUM SYT5 TNK2

Down-regulated or lower (58):
ACOX1, ADRB3, AP2B1, ARMC6, ASPH, ATP2B3, BCL2L13, CALU, CARD8, CCDC6, CCL18, CD69, CEACAM5, CHD7, CHRNG, CLDND1, CLEC10A, CLEC11A, CNOT1, CNPPD1, CPSF6, CXCR5, DTNA, DYRK1B, DYRK2,
EID1, EIF2S2, ENTPD4, EP300, EPRS1, ERLIN1, FUBP1, GJD2, GM2A, GNAQ, HAVCR1, HEXB, IFNA14, INHBE, IPO7, IQGAP1, ITGB5, ITGB6, KDM3A, KRT10, L1CAM, LAMA4, NALF2, NOP14-AS1, NPAS2,
PRAF2, REX1BD, SLC27A3, TAF6, TMEM109, TSPAN6, XPO6, ZSCAN2
